# AB-05-FB25_1uM

Organism: Homo sapiens
Source: Harmonizome dataset NIBR DRUG-seq U2OS MoA Box Gene Expression Profiles
Set type: drug perturbation
Association: gene-drug perturbation associations by differential expression of gene following drug perturbation
Measurement: gene expression by RNA-seq

Dose=1uM, Pirenzepine, Muscarinic M1 Antagonists targeting CHRM1 (Novartis, 4848)

Increased expression (11):
- RPS14 (ribosomal protein S14)
- RPLP2 (ribosomal protein lateral stalk subunit P2)
- RPL38 (ribosomal protein L38)
- FAU (FAU ubiquitin like and ribosomal protein S30 fusion)
- NDUFA9 (NADH:ubiquinone oxidoreductase subunit A9)
- RPLP1 (ribosomal protein lateral stalk subunit P1)
- ELOB (elongin B)
- RPS29 (ribosomal protein S29)
- RPS10 (ribosomal protein S10)
- RPL35 (ribosomal protein L35)
- GSTP1 (glutathione S-transferase pi 1)

Decreased expression (3):
- MYL6 (myosin light chain 6)
- SPG21 (SPG21 abhydrolase domain containing, maspardin)
- ZNF395 (zinc finger protein 395)

Link: https://pubchem.ncbi.nlm.nih.gov/compound/4848
